Organism: Mus musculus
Source: Enrichr library RummaGEO DrugPerturbations 2025
Set type: genes differentially expressed after treatment with a drug or compound
Resource: https://rummageo.com/

Up-regulated or higher (1378):
Pitpnm1, Atp5if1, Vars1, Zc3h7b, Mthfd2l, Prtg, Il1a, Zfp521, Slc6a6, Mettl15, Ccdc50, Dhx58, Sorl1, Notch3, Sele, Tjp2, Cox7a2l, Atxn10, Fscn1, Jak2, Sh3bp5, Insyn1, Pcdh17, Fam241b, Smurf1,
AW554918, Psmb9, Tgfa, Cbx6, Hspa12b, Oaz2, Pir, Gng11, Cyfip1, Col4a1, Ccnd2, Psd3, Pik3ip1, Sh3tc1, App, Ddias, Pkhd1, Rnf181, Vegfd, Nhsl2, Svbp, Sox4, Polr2e, Itga3, Mta3,
Cntln, Ska2, Arhgap18, Ldb2, Tmem268, Copz2, Zmym4, Rfc3, Prkx, Spata20, Aldh18a1, Stoml1, Col14a1, Mcph1, Tbc1d5, Thbs1, Vim, Neil3, Mef2c, ZNF362, Pacsin2, Rasgrp2, Mark2, Runx2, Cand2,
Vangl1, Sh3bgrl3, Map3k4, G6pdx, Rpl19, Washc5, Prkd2, Ehd4, Ift27, Rap1gap, Uchl1, Bub1b, Dlg5, Glis3, Anxa2, Ankrd6, Chmp2b, Arhgap11a, Sesn2, Pabpc1, Slc43a2, Tspan6, Ocrl, Tert, Shf,
Col8a1, Fhdc1, Prkab1, Anapc2, Gpr183, Tgfb2, Arrb1, Traf1, Ptprs, Apbb2, Slc16a7, Rin1, Ttyh3, Sparc, Prkcd, Lhfpl1, Erg, Lims1, Naa40, Hacd4, Mfge8, Rad51b, Nudcd3, Lrrc40, Lox,
Entpd2, S100a11, Mcm2, Itm2c, Nfkb1, Snx6, Sash3, Fhit, Elfn2, Gja5, Tmem35b, Rpl32, Bltp3b, Stx8, Anln, Prkca, Pold4, Cirbp, Calm2, Ephb2, Agfg1, Tusc3, Plau, Capg, Rpia,
Use1, Hmcn1, Cdkn2c, Fam120a, Cenpi, Rbbp7, Atp8a1, Jazf1, Adrb2, Sema3g, Epor, Hk1, Ucp2, Samd5, Mfsd12, Parp4, Armcx2, Mnmip1, Cep41, Pdgfb, Dbnl, Btbd3, Mki67, Cep72, Gnb1,
Hsd17b13, Cmtm3, Sptan1, Ptp4a3, Stambpl1, Zc3hav1l, Plpp2, Dqx1, Abi3, Slamf9, Ccdc17, Asah1, Robo1, Knstrn, Tafa2, Msh2, Ccn4, Parp8, Scn8a, Slc25a37, Maged2, Trib3, Shcbp1, Haus8, Cd151,
Lgals3bp, Tmem106c, Fanci, Ptpdc1, Inpp5j, Ncapg2, Prnp, Bicc1, Rad50, Top2a, Nkiras2, Clec1a, Rnf128, Ccn2, Lrrcc1, Ldlrad4, Cep112, Adam10, Selenoh, Rab15, Clvs2, Rad23a, Mad2l1, Agbl5, Shkbp1,
Plxnd1, Ltbp3, Shroom3, Dnajc10, Rock2, Snx2, Rgs8, Adgrl4, Rnaseh2b, Il33, Kcnip3, Cep192, Mipol1, Cdk1, Adam12, Myb, Tagln2, Itgax, Siral2, Esyt1, Tor4a, Slc2a9, Mcf2l, Ddr1, Tmem43,
Vps28, Siva1, Sema3a, Hdac8, Ackr1, Ccne1, Fbxl7, Tmem209, Flot2, Iqsec1, Fmnl3, Pax5, Dpysl2, Trnau1ap, Grk3, Fgfr2, Mmp2, Psap, Adamts9, Kdm1a, Commd10, Abl1, Ppfibp1, Gnpda2, Trim13,
Septin8, Adamts5, Rbl1, Zdhhc20, Zfp512b, Nr3c2, Cpeb1, Plekhm3, Dusp4, Nbdy, Mapk8, Anapc4, Glmn, Tmem97, Pfdn5, Slc35f2, Septin10, Lsm7, Smyd3, Inava, Ttc3, Rnf149, Dsc1, Zswim9, Mns1,
Slc44a2, Spg21, Ddx52, Ntn4, Ccnb2, Elk3, Myzap, Dcaf4, Filip1, Inpp4b, Sema4d, Fkbp10, Galnt10, Mcm5, Rnf213, Tcf19, B4galt6, Sack1f, Bcl2l11, Npm1, B3galt9, Chd2, Adam19, Mmp13, Igfbp3,
Tnc, Mef2a, Ap1s1, Pxdn, Hemk2, Tdp2, Tgfbr1, Ccl22, Cetn2, Arhgdia, Eepd1, Armcx6, Tspan18, Arsb, Ctc1, Acvrl1, Tgfbr2, Antxr2, Cul9, Epn2, Adamts2, Slc26a2, Dgkz, Fkbp9, Sulf2,
Vcam1, Mycbp2, Sh3rf1, Pfn1, Fli1, Rp2, Glipr1, Serpinb10, Aga, Snn, Sgsm2, Xaf1, Mbp, Coro7, Uprt, Hsd17b6, Prc1, Supt3, Fam110c, Ccdc146, Fto, Rps6ka4, Cr2, Lpl, Gcnt1,
Iqce, Rpl21, SLX1A, Tgfbi, Ptgs1, Arl2bp, Parp1, Ctps2, Ggta1, Jcad, Fbxl5, Ckap2l, Fmn1, Parp12, Mettl27, Sox17, Peak1, Cadm1, Tpm4, Dbndd2, Vamp8, Fgl2, Cyb5r1, Anxa1, Zeb2,
Anxa5, Scamp5, Gnai2, Timp3, Dab2ip, Dnaja2, Flrt2, Cd99l2, KIAA1217, Atp7b, Usp50, Col4a2, Cd244a, Nt5e, Mtmr11, Dok4, Rtcb, St6galnac4, Msto1, Ifih1, C2cd4c, Ppp1r18, Tfpi, Cdca4, Ckap4,
Tcn2, Lpar2, Gca, Olfml2b, Nedd4, Hdac3, Tgfb1, Eeig2, Scn1b, Map4k4, Nme7, Marcksl1, Cdk5rap2, Prr12, Fam204a, E2f3, Ddx56, Pdgfrb, Ajuba, Malt1, Prim2, Tuft1, Mbip, Fam81a, Kif3a,
Pcyox1, Fmo4, Sh3pxd2b, Chrac1, Atp2b4, Cercam, Mctp1, Coro2b, Fkbp1a, Slc48a1, Slc26a1, Rcn2, Itgad, Fbxw9, Zfp704, Stard9, Melk, Nme5, Hnrnpa1, Sspn, Cavin1, Ptk7, Emcn, Wdr41, Nos2,
Rcan2, Ttk, Ttf2, Greb1l, Fzr1, Kif15, Myo9b, Igsf8, Ikbip, Fem1b, Rhoc, Hexa, Asrgl1, Col5a1, Bclaf1, Ska1, Xrn1, Dip2b, Ywhah, Ppp1r2, Fam43a, Hdac7, Ophn1, Sirpa, Pcdh18,
Cep128, Ppt1, Cdc42, Trim44, Rfc5, Myo10, Chst14, Mcm3, Erlec1, Plekho2, Rap1gds1, Pbxip1, Rasgrp3, Prkacb, P2rx4, Lama5, Tuba1a, Cpeb3, Akt3, Trip13, Rbis, Fchsd1, Xrn2, Arsk, Vti1a,
Klf7, Sntb2, Ttc5, Adamts4, Itih5, Usp22, Hmgn1, Pdzd2, Kcnj8, Csgalnact1, Ccna2, Syt1, Maml2, Camkmt, Usp12, Ppp1r9b, Gins2, Nmnat3, Dysf, Vnn1, Cdyl, Septin14, Dhps, Ccnb1, Gpnmb,
Itga8, Cdc14a, Creb5, Limch1, Cetn3, Hs6st2, Abca5, Necap2, Slc7a1, Gemin8, Adgrg1, Tax1bp3, Clec14a, Stil, Klhl5, Vill, F2r, Med30, Dgkd, Nemp1, Rap1gap2, Rell1, Tmc6, Dennd1a, Nenf,
Smoc2, Il1rl2, Echdc3, Flna, KIAA1755, Rbm3, Syne1, Meioc, Prps2, Bmi1, Etv5, Cdc42bpg, Itgb5, Gna11, Tmem86a, Rsrc1, Intu, Tcea3, Dennd5a, Hhex, Myo1d, Fa2h, Chchd5, Man1c1, Rab8b,
Racgap1, Nt5c, Zfand5, Egr2, Cerk, Gmnn, Ccdc57, Ctsk, Adam15, Glmp, Camk1, Nup37, Lsm8, Hace1, Taf1b, Mme, Mmp12, Cd248, Gba1, Rab31, Plscr3, C1qtnf6, Ulbp1, Pygo1, Kdm5a, Pcdhgc4,
Amot, Ppp1r42, Ermap, Aurkb, Mxd3, Pole, Chek1, Igf2r, Psmb8, Tanc1, Tmem164, Map4, Cd9, Prex1, Galnt15, Chmp4c, Slc35b2, Galk1, Herc3, Lrrc55, Nphp1, Cav2, Tgif1, Rac1, Rogdi,
Dsn1, Rad18, Ttc39a, Ppp3r1, Slc9b2, Cdk6, Fblim1, Kif22, Pik3r6, Ankrd40, Phka2, Rasa3, Tcaf1, Vamp3, Phldb1, Ptpra, Pdp1, Mmp28, Tspan15, Dctd, Rab26, Rbp1, Foxm1, Tsc22d4, Thbs2,
Col3a1, Msantd3, Saxo2, Coro1c, Luzp1, Ly75, Plk4, Dtx3, Pacrg, Clip2, Rpap3, Cplx2, Micu2, Limk2, Tbc1d24, Degs1, Olfml1, Tm4sf4, Uhrf1, Actn1, Ccser2, Arnt2, Bcl2, Kxd1, Spa17,
Fyn, Mdh1b, Hmgn2, Sh3bp4, Mapre1, Plekhg1, Col1a1, Plat, Samd9l, Adgrg4, Radx, Micall2, Ptgr1, Cdh26, Cyp7a1, Serpinb2, Ets1, Lama4, Rnf138, Nynrin, Rab11fip2, Fmnl1, Cd2ap, Abracl, Clec7a,
Numbl, Eif3f, Casp3, Cul7, Hlcs, Zfand1, Sdcbp, Crtap, Abcg1, Smc4, Stim2, Cacna1b, Fstl1, Idua, Mbd5, Hspg2, Rbms2, Ank3, Card10, Cnn2, Capza2, Pafah1b3, Trrap, R3hcc1, Meox1,
Filip1l, Dcaf7, Limd2, Apaf1, Wdr1, Sapcd2, Them6, Fndc10, Pls1, Gng2, Sox18, Nrarp, Tbc1d1, Ssbp4, Ablim1, Cox15, Plk2, Gls, Large1, Nid1, Prr11, Ecscr, H2ac19, Kcnj10, Sh3bgrl,
Rps23, Swap70, Cdkl3, Myl12b, Abhd12, Sae1, Lamc1, Zfp366, Ccdc34, Svil, Ifit2, Arpc1b, Ihh, Kcnj2, Parp11, Gpr18, Wasf2, Faap100, Snx4, Mcam, Sema5a, Psd4, Prrg1, Ccr2, Smad2,
Tmx3, Vbp1, Shc2, Mcm6, Spdl1, Wdr6, Ift88, Lingo1, Tcf7l2, Spc25, Efna4, Ngf, Tut4, Slc39a4, Maea, Disp1, Aldh1b1, Plagl1, Fam171a1, Ociad2, Adamts12, Mrpl54, Rab3d, Ktn1, Klhl6,
ZNF205, Smyd2, Lratd2, Blvra, Cx3cr1, Lgmn, Rftn1, B4galt4, Prelid1, Sergef, Map2, Cdr2, Exoc3l4, Dlgap5, St8sia4, Vamp5, Cbl, Zfp37, Mzt1, Ccdc88a, Pepd, Jpt1, Trerf1, Armc10, Flvcr2,
Pfkfb4, Tnfrsf10b, Mdfic, Wwc2, Incenp, Myof, Kctd10, Nav1, Rbck1, Myo1c, Rpl31, Rftn2, S100a16, Dnajc8, Smpdl3b, Ehmt2, HLA-DOB, Reep5, Slc44a3, Cd34, Sat2, Stk39, Capn5, Ugp2, Hexb,
Cyp20a1, Homer3, Dll4, Tmem9b, Chmp6, Rgl1, Nck2, Usp18, Reep1, Shank2, Crim1, Hat1, Zfp365, Tsnax, Mmrn2, Klhl13, Emp1, Gsap, Nudt18, Npc2, Pdlim7, Shisa4, Cryzl1, Fbn1, Ccdc9b,
Ezr, Ncaph, Nap1l1, Meltf, Osgin1, S100a4, Pigp, Prrg4, Bmp8b, Vcpkmt, Smc2, Gpm6b, Tmem106a, Emp2, Npffr1, Ttll1, Avpi1, Ppp3ca, Lama2, Apoc2, Pfdn1, Unc119, Rasa2, Golga7b, Pde4d,
Tmem229b, Slamf8, Itga1, Qsox2, Anxa3, Gprasp3, Ckb, Trp53bp1, Sypl1, Cdc42se2, Ppic, Map1b, Csnk1e, Fus, Cldn1, Capns1, Tc2n, Bex2, Gask1b, Lynx1, Rpgr, Slc45a4, Tmem150a, Scn2a, Nucleolin,
Hsf2bp, Pign, Gramd1b, Ppcdc, Vav3, Naglu, Pak1ip1, Marchf9, Sgsh, Adora1, Rab9b, ZNF248, Ifngr1, Ifnlr1, Bche, Grip1, Add1, Phldb2, Gnb1l, Sh3glb2, Agl, Snx12, Csrp1, Slc39a11, Unc5b,
Jag1, Sult2b1, Adprh, Asah2, Tlnrd1, ZNF831, Prag1, Usp43, Plxna2, Hexd, Fam110a, Prcp, Marcks, Nin, Stau2, Tbc1d22a, Srd5a3, Zswim4, Capn2, Med16, Nfe2, Man2b1, Pdgfd, Stc1, Armc8,
Diaph3, Kif11, Ctsd, Mov10, Rps6ka1, Fat4, Tmem51, Plch1, Stard6, Tpx2, Zfp608, Trip6, Gdf3, Pdcd5, Pygb, Ghrhr, Pisd, Ehbp1l1, Morc4, Klf10, Stam2, Ccdc80, Piezo1, Prss23, Nt5c3b,
Vash1, Specc1, Khdrbs1, Tcerg1, Cd63, Odr4, Klhl4, Tbcel, Krcc1, Lpin3, Tdrp, Rcan3, Pigh, Dhx32, Tpm3, Rigi, Col6a3, Gtse1, Bsg, Ddah2, Haghl, Spint2, Nuf2, Cd37, Dctn2,
Sqor, Card14, Fam78a, Sema6d, Gyg1, Btc, Arhgap31, Glb1, Marchf7, Slc39a13, Agpat5, Add2, Cip2a, Mms22l, Cdh5, Ccr7, Lrrc8b, Ly6d, Tmem63b, Sorbs2, Tfrc, Heg1, Abcg5, Sack1a, Man2b2,
Slc35h1, Stap1, Exoc4, Actc1, Hycc1, HLA-DQA1, Adap1, Ripor1, Hmgb3, Cc2d2a, Dazap1, Col5a2, Vcl, Hip1, Txndc2, Golm1, Sass6, Krt222, Ash2l, Aida, Mcl1, Bptf, Lmcd1, Coro1a, Cdin1,
Pkn1, Pak1, Exoc2, Rap2c, Ncstn, Cdkn1c, Mthfd1l, Actr3, Lig1, Abcg8, Eml2, Manbal, Pigq, Tmem176a, Esm1, Smtn, Hhipl2, Itpripl2, Tm4sf1, Spink1, Hnrnpd, St3gal2, Afp, Ankrd1, Isg15, Wee1,
Dhrs13, Mical1, Cdca7l, Capn1, Eid1, Ube2c, Carmil1, Septin9, Sh3gl1, Gatm, Arhgap25, Gng10, Arhgap22, Ralgds, Ptpre, B9d1, Tpm1, Vdac2, Clec12a, Klhl26, Prex2, Cap1, Arhgef2, Mtpn, Srgap2,
AU040320, Mob3a, Mest, Trim36, Thrap3, Tpmt, Abcc2, Gipc1, Rap2b, Sort1, Ofd1, Acer1, Podxl, Cyria, Pparg, Mcrip1, Cd93, Lpp, Bclaf3, Spp1, Caprin2, Dspp, Ralb, Arhgap10, Lrrk1,
Twf2, Mat2b, Slc16a12, Tapbp, Azin2, Cit, Tubgcp2, Postn, Rps27a, Ccdc120, Dlgap4, Mchr1, Fgd1, Agpat4, Nudt16l1, Iqgap1, Tmem9, Pea15a, Tmem176b, Igfbp7, Myo7b, Sh3glb1, Ccdc136, Epb41l2, Kiz,
Capsl, Dnah12, Spire2, Itga6, Il2rg, Arpc2, Golim4, Pla1a, Yaf2, Cdc42bpa, Tceal5, Trio, Utrn, Fibp, Tnfrsf13b, Ccne2, Dusp9, Tmsb4x, Eef1b2, Elapor1, Polr3gl, Mapk3, Dip2a, Atp8b2, Il1rn,
Wwp2, Rab13, Tm9sf4, Uaca, Niban1, Shisa5, Srpx, Mafk, Cd47, Lsp1, Smpd3, Rnf14, Osbpl10, Sgo1, Frmd4a, Mlkl, Rundc3b, Ctnna1, Msn, Tmem14a, Cdr2l, Dnah11, Fuca2, Scaper, Snx20,
Arl4c, Tmsb10, Fam117a, Tmem98, Idh2, Insm1, Mapre2, Plp2, Synj2, Acot9, Kcnk2, Prrx1, Akap7, Enpp2, Amdhd2, Mtln, Dbn1, Slc35f5, Ssbp3, Spata24, Exoc7, Castor1, Cyyr1, Cavin2, Prdm1,
Calml4, Ppp2r1a, Ddit4l, Sh2d4a, Vps8, Ttc28, Sumo1, Bmp2k, Cd276, Cdk10, Pld3, Osbpl3, Qki, Brd9, Serpini1, Mast4, Cpxm1, Klf6, Ccdc24, Spopl, Gmip, Gal3st1, Tmem156, Src, Tlr6,
Nagk, Col1a2, Tomm20, Cuedc1, Cacnb3, Armcx4, Dapp1, Selenon, Adgra2, Efnb2, Slc50a1, Tceal8, Uap1l1, Snx5, Lysmd2, Vasp, Git1, Wwtr1, Fundc1, Samd4, Ckap2, Cep170, Itpr3, Sccpdh, Zmym3,
Kif21b, Plekho1, Copg2, Lgals1, Mllt3, Ankrd27, Msi2, Mnat1, Txndc16, Clic1, Pnck, Eif2ak4, Vsig10, Pip5k1c, Anxa4, Tuba1b, Pla2g2e, Ace, Asap1, Anxa6, Sgpp2, Ano10, Hs2st1, Trpm7, Inpp1,
Plekha2, Slc18a1, Dynlt3, Atp6v0e2, Fbln2, Zfand2a, Nptn, Rras, Dock7, Npdc1, Uba7, Aim2, Dnttip1, Kif18b, Cabcoco1, Mpp1, Xpo6, Arhgap6, Zfp532, Tspan13, Tmem44, Fosl1, Dnmt1, Plxdc2, Ctbp2,
Gng12

Down-regulated or lower (1179):
Aadat, Aars1, Aasdhppt, Aass, Aatk, Abcb10, Abcb11, Abcf2, Abhd15, Abhd17c, Ablim3, Abraxas2, Abt1, Acacb, Acad11, Acad8, Acadsb, Acadvl, Acot8, Acox1, Acp3, Acvr2b, Adat1, Adck2, Adcyap1,
Adgra3, Adh7, Adipor2, Adk, Adnp2, Adtrp, Aff4, Aggf1, Agmat, Agpat2, Ahcy, Ahcyl2, Ahsa1, Akap1, Akap8l, Akirin1, Akt2, Alas2, Aldh16a1, Aldh2, Aldh6a1, Aldh7a1, Aldh8a1, Alkbh5, Alkbh8,
Als2, Amfr, Ammecr1l, Ang, Angptl4, Ankrd33b, Ankrd46, Ankrd52, Ankzf1, Ap1ar, Ap1g1, Ap3m1, Apex2, Apoa2, Aqp9, Arfip2, Arhgap32, Arhgap42, Arhgap5, Arhgef12, Arhgef18, Arhgef26, Arhgef37, Arid4b, Arl15,
Arl4a, Arl8b, Armc1, Asb13, Asic2, Asl, Aspdh, Aste1, Atat1, Tat, Atg14, Atg16l1, Atg16l2, Atg2b, Atg9a, Atl2, Atosa, Atp11a, Atp11c, Atp5f1e, Atp5mc1, Atp5mg, Atp5pf, Atxn1l, Atxn7l3, Atxn7l3b,
Aven, Avpr1a, B3gat3, B4galnt3, Baat, Bace1, Bag3, Bag4, Banp, Baz1b, Bbs10, Bcat2, Bcl3, Bcl7a, Bcl9l, Bfar, Bhlhe41, Braf, Brap, Brpf3, Bsdc1, Btd, Bud23, C2cd3, C6,
C8b, C8g, Ca11, Ca12, Ca5a, Cables2, Cabyr, Cacybp, Cadm4, Calb1, Calr, Camta2, Cand1, Cant1, Capn15, Capn8, Caprin1, Ca3, Casd1, Cbs, Ccdc157, Ccdc22, Ccdc25, Ccdc51, Ccnf,
Ccno, Ccnt1, Ccp110, Ccs, Cct3, Cct5, Cct6a, Cdadc1, Cdc37l1, Cdh10, Cdk20, Cdo1, Cebpb, Cebpz, Cend1, Cenpw, Cep350, Cep43, Cep97, Cerkl, CES3, Cfap298, Cfap97, Chchd2, Chd3,
Chd7, Chfr, Chordc1, Chp1, Chst13, Ciao1, Ciao3, Cib1, Cib2, Cideb, Cipc, Clcn2, Clcn4, Cldnd1, Clock, Clpx, Cluh, Cmc4, Cmtm6, Cnnm4, Cnot11, Cntf, Cntfr, Cntrl, Col13a1,
Col5a3, Comt, Cops6, Cox11, Cox7a2, Cox7b, Cpa6, Cpeb2, Cpox, Cps1, Cpsf4, Cpsf4l, Cpt2, Crcp, Creb3l3, Creld1, Creld2, Crem, Crip2, Crtc2, Crybg3, Cspg5, Cstf1, Cstf2t, Ctcfl,
Scp2, Cul2, Cwc25, Cxcl12, Cxxc1, Cyb5d1, Cyb5d2, Cyc1, CYP21A2, Cyp26b1, Cyp27a1, Cyp4v3, Cyp7b1, Cyp8b1, Cyth1, Dact2, Dbi, Dcaf11, Dcaf13, Dcph1, Dcun1d2, Ddhd1, Ddi2, Ddt, Ddx17,
Ddx19b, Ddx28, Ddx3x, Dedd, Desi1, Dexi, Dffa, Dgcr2, Dgkh, Dhx40, Dis3l, Dmgdh, Dmrta1, Dna2, Dnaja3, Dnaja4, Dnajb2, Dnajc11, Dnajc21, Dnajc3, Dnmbp, Dnttip2, Dolpp1, Dot1l, Dpm1,
Dpp9, Dpy19l1, Dpy19l3, Dpyd, Dstyk, Dtwd1, Dtx3l, Dvl1, E2f8, Eaf2, Eapp, Ebp, Echdc2, Eci2, Ecm1, Ednra, Egfr, Ei24, Eif1ad, Eif2b1, Eif2b4, EIF2S3, Eif4a1, Eif4g2, Elavl3,
Elmod3, Elovl3, Elovl6, Emc6, Emc8, Emsy, Enho, Enpep, Erbb3, Erc1, Ero1b, Esrp2, Etfbkmt, Etfdh, Etnk2, Etv6, Eva1a, Exoc3l2, Fah, Fahd1, Faim2, Fam13b, Fam193b, Fam222a, Fam47e,
Fam53a, Farp2, Fas, Fastkd1, Fastkd5, Fbf1, Fbrs, Fbxl15, Fbxo22, Fbxo30, Fbxo31, Fbxo33, Fbxo34, Fbxo46, Fem1a, Fer1l5, fh, Fignl2, Fkbp4, Flrt1, Fmc1, Fndc4, Foxp2, Fpgs, Fra10ac1,
Ftsj1, Fxyd1, Gabpb2, Gadd45g, Gak, Galnt2, Galntl6, Gan, Gbf1, Gcat, Gcdh, Gcgr, Gde1, Gdf10, Gdf2, Gemin2, Gfer, Gfm1, Gfod2, Gfra1, Ggact, Ggt5, Ghrl, Gid4, Gigyf1,
Gjb2, Gjc3, Glo1, Glrx2, Gltpd2, Glyctk, Gne, Golga4, Gorasp1, Got1, Gpat4, Gphn, Gpkow, Gpld1, Gpr137, Grk1, Grm5, Grm8, Grpel1, Grpel2, Grtp1, Gsk3a, Gtf2e1, Gtf2h3, Gtf2h4,
Gucd1, Gulp1, H2ac25, H6pd, Haao, Hacd1, Hacl1, Hagh, Hamp, Hand2, Harbi1, Hars2, Hbs1l, Hdhd5, Heatr1, Heatr3, Heca, Hectd1, Helb, Helq, Helz2, Hexim1, Hgd, Hgs, Hibadh,
Hif1an, Higd1a, Hikeshi, Hint2, Hip1r, Hmgn5, Hnf1a, Hnrnpc, Hnrnph2, Hnrnph3, Hnrnpll, Hnrnpm, Hopx, Hpd, Hsd11b1, Hsd17b8, Hsd3b7, Hsdl2, Hsf1, Hsp90aa1, Hsp90ab1, Hspa4, Hspa4l, Hspb1, Hspb8,
Hspe1, Hsph1, Hyal1, Hykk, Hypk, Iah1, Iba57, Ice2, Icmt, Idh3a, Ido2, Igf1, Ikzf4, Il12rb1, Il15ra, Il1r1, Il1rap, Il6ra, Il6st, Ing3, Ino80b, Insc, Insig2, Ints13, Ints3,
Iqgap2, Irak2, Ireb2, Irf3, Irx1, Itch, Itga10, Itpa, Itpr1, Ivd, Jmjd4, Jmjd6, Josd2, Jtb, Kalrn, Kat8, Kbtbd4, Kcnb1, Kctd1, Kctd15, Kdm4a, Kdm5c, Khdc4, Khk, Kif13b,
Kifc2, Klc4, Klf9, Klhdc3, Klhdc7b, Klhl21, Klhl7, Klkb1, Kmo, Kpna1, Kpna6, Kti12, Kyat3, Kynu, L2hgdh, Lactb2, Lama3, Lamp2, Lap3, Larp1b, Lbhd1, Lcat, Ldah, Dld, Leap2,
Leng1, Leng9, Letm1, Lgals4, Lgals8, Lgals9, Lgr4, Lhpp, Lin52, Lin7a, Tgs1, Lipc, Lipt1, Lman2, Lman2l, Lpin1, Lrfn3, Lrp1, Lrp2, Lrrc14, Lrrc28, Lsm1, Lsm6, Luc7l, Lurap1l,
Lysmd1, Lysmd4, Macroh2a1, Mafb, Magix, Man1a, Gckr, Map7d1, Mapda, Mapk14, Mapkapk2, Mapkapk5, Marchf6, Marf1, Mark3, Mast3, Mat1a, Matcap2, Mavs, Mbd1, Mccc2, Mcm10, Mcm3ap, Mcts2, Mcur1,
Me3, Med1, Med29, Med8, Men1, Mepce, Mettl17, Mettl23, Mettl26, Mettl3, Mfhas1, Mfsd2a, Mga, Mgme1, Mgst1, Mical2, Mical3, Micall1, Mief1, Mief2, Mier3, Mif4gd, Mindy1, Mindy3, Mkks,
Mkln1, Mlh3, Mlxipl, Mmaa, Mmgt1, Mon1a, Morf4l1, Mosmo, Mpnd, Mpp4, Mroh6, Mrpl15, Mrpl20, Mrpl21, Mrpl36, Mrpl38, Mrpl39, Mrpl4, Mrpl53, Mrps31, Mrps7, Mms19, Msl1, Msl3, Msrb1,
Mtch2, Mterf3, Mterf4, Mtf1, Mtfr1, Mtg2, Mthfd1, Mtif3, Mtmr10, Mtmr4, Mto1, Mtus1, Mustn1, Myd88, Myo1b, N4bp2, Naa80, Nags, Naprt, Narf, Nat14, Ncan, Ncbp2, Ncoa4, Ncoa5,
Ndor1, Ndst1, Ndst2, Ndufa1, Ndufa6, Ndufab1, Ndufaf4, Ndufb1, Ndufb11, Ndufb2, Ndufb6, Ndufb9, Ndufs8, Nedd4l, Nek7, Neurl4, Nf2, Nfil3, Ngdn, Ngrn, Nlk, Nlrp12, Nlrp6, Nnmt, Nop10,
Nop16, Notum, Nova1, Npepps, Nploc4, Npr2, Tec, Nrbf2, Nrp1, Nsd1, Nsd3, Nsmce4a, Nsun2, Nsun5, Nucks1, Nudc, Nudt14, Nudt21, Nudt3, Nudt7, Nup155, Oat, Oaz1, Odad3, Ogfod2,
Ogfrl1, Onecut2, Opa3, Oplah, Or2h2, Ormdl2, Osbpl1a, Osbpl9, Oser1, Otc, Otulin, Oxsr1, P4ha2, Pank1, Paox, Papln, Paqr3, Parp9, Parva, Pate2, Pcgf6, Pck1, Pcnp, Pcyt2, Pde8a,
Pdhb, Pdia5, Pdp2, Peds1, Peg10, Pemt, Pex11b, Pex12, Pex39, Pex5, Pex6, Pfkfb1, Pfkfb2, Pgp, Pgpep1, Phactr4, Phkg1, Phkg2, Phospho2, Phyh, Pi4k2a, Pid1, Pigr, Pigw, Pik3c2a, Pim1,
Pim2, Pim3, Pipox, Pitx3, Pja1, Pkdrej, Plcxd2, Plekha3, Plin5, Plk3, Plpbp, Pnisr, Pnn, Pnpla6, Pogk, Polb, Pole4, Polr2b, Polr2i, Polr3f, Pomp, Pon1, Pon3, Ppa1, Ppid,
Ppil4, Ppme1, Ppp1r10, Ppp1r35, Ppp1r37, Ppp2r1b, Ppp4r3a, Ppp4r3b, Ppp6r1, Ppp6r2, Pptc7, Prepl, Prickle3, Prkar2a, Prkcz, Prob1, Prpf4, Prr14, Prr14l, Prr3, Prss53, Psd, Psenen, Pskh1, Psma1,
Psmb3, Psmb7, Psmc5, Psmd2, Psmd4, Psmd6, Psmd9, Psme3, Psme4, Psmg3, Ptar1, Ptdss1, Ptges3, Ptms, Ptprt, Pus3, Pxk, Pxmp4, Pycr3, Pygl, Pyurf, Qdpr, Qsox1, R3hcc1l, R3hdm1,
Rab17, Rab30, Rab9, Rabgef1, Rad17, Rad51c, Rag2, Ranbp10, Ranbp6, Rangap1, Rars2, Rb1cc1, Rbbp4, Rbm10, Rbm14, Rbm48, Reck, Rela, Repin1, Retreg2, Rfx1, Rfxank, Rfxap, Rgn, Rhot1,
Ripk1, Rmc1, Rnase4, Rnf10, Rnf139, Rnf169, Rnf214, Rnf217, Rnf222, Rnf227, Rnf6, Rnpc3, Rorb, Rpain, Rpf1, Rpl7l1, Rpp25l, Rpp40, Rprd1a, Rprd1b, Rspo3, Rspry1, Rsrp1, Rtp3, Rwdd4a,
Rxra, S1pr5, Saa4, Samd1, Saysd1, Sbno1, Sbno2, Scara5, Scarb2, Scnn1a, Sco2, Scrn3, Scyl2, Sdha, Sdhd, Sdr9c7, Sec16b, Senp2, Serpina9, Serpinc1, Serpine2, Sertm2, Setmar, Sf3b6, Shb,
Shld1, Shld2, Shroom1, Sidt2, Slc10a1, Slc10a2, Slc12a2, Slc16a10, Slc17a2, Slc1a2, Slc22a5, Slc25a13, Slc25a15, Slc25a19, Slc25a21, Slc25a22, Slc25a25, Slc25a34, Slc25a42, Slc25a44, Slc25a45, Slc25a51, Slc27a5, Slc29a1, Slc30a10,
Slc30a5, Slc35e3, Slc37a4, Slc38a3, Slc39a2, Slc3a1, Slc41a1, Slc45a3, Slc49a4, Slc6a1, SLCO1B3, Slco2b1, Slx9, Smarcd2, Smcr8, Smg7, Smim13, Smpd1, Smug1, Snip1, Snrnp48, Snrpa, Snrpd2, Snrpd3, Sntg2,
Snu13, Socs4, Sod1, Sod2, Sos1, Sp8, Spag1, Spart, Sphk2, Spns1, Spop, Spout1, Srd5a1, Srfbp1, Srms, Srrt, Ss18l2, St3gal1, St3gal4, St3gal5, Stard10, Stard13, Stat2, Stat3, Steap4,
Stip1, Stk11, Stk38l, Sucla2, Sugct, Suox, Surf1, Susd4, Syne2, Syvn1, Szt2, Tacc1, Tacc2, Tada1, Tada2b, Taf10, Taf12, Taf13, Taok2, Tapt1, Tardbp, Tars1, Tas1r3, Tasor, Tbc1d25,
Tbc1d8, Tbk1, Tbl2, Me1, Tchh, Tcp1, Tedc2, Tepsin, Tesk2, Tfb2m, Tfe3, Tfpi2, Tfr2, Tgds, Thap2, Thg1l, Thrb, Thtpa, Tifa, Tigd5, Timm29, Timm9, Tirap, Tlcd2, Tle5,
Tln2, Tm7sf2, Tmem115, Tmem120a, Tmem126b, Tmem147, Tmem179, Tmem183a, Tmem186, Tmem19, Tmem243, Tmem250, Tmem256, Tmem33, Tmem69, Tmem86b, Tmie, Tmub1, Tnk2, Togaram1, Tollip, Top1, Topors, Tpbgl, Tram2,
Trappc13, Trappc14, Trim2, Trim25, Trim39, Trim65, Trim75, Triml1, Trmt10c, Trnt1, Tro, Trp53inp2, Trub1, Tspyl1, Tspyl4, Tspyl5, Ttbk2, Ttc39b, Ttc39c, Ttc7b, Ttf1, Tti2, Ttll4, Ttll8, Ttpal,
Tubg1, Tusc2, Twnk, Txlng, Txndc15, U2af1, Ube2a, Ube2u, Ube2w, Ube4a, Ubn1, Ubp1, Ubqln1, Ubqln4, Ubr7, Ubxn2a, Uck1, Ugt3a1, Ung, Upb1, Upf2, Uqcrb, Uqcrh, Uqcrq, Urad,
Usp19, Usp29, Usp38, Usp48, Usp6nl, Uspl1, Utp18, Utp3, Vgll4, Vkorc1, Vmo1, Vmp1, Vtn, Wbp11, Wbp1l, Wbp2, Wdcp, Wdr12, Wdr33, Wdr45b, Wdr53, Wdr59, Wdr97, Wdtc1, Whr1,
Wipi2, Wnt2, Wrap53, Wrnip1, Wt1, Xiap, Xirp1, Xpnpep3, Xpo7, Zbtb33, Zbtb40, Zbtb5, Zbtb7c, Zc2hc1c, Zc3h12a, Zdhhc7, Zfand2b, Zfc3h1, Zfhx2, Zfp24, Zfp318, Zfp329, Zfp341, Zfp354b, Zfp367,
Zfp410, Zfp428, Zfp445, Zfp574, Zfp638, Zfp639, Zfp661, Zfp672, Zfpm1, Zglp1, Zhx1, Zkscan1, Zkscan5, Zkscan7, ZNF180, ZNF213, ZNF221, ZNF236, ZNF597, ZNF707, Znrf1, Zranb2, Zscan12, Zw10, Zxdc,
Zyg11a, Zzef1

Gene list: GSE199899 4 V 0 DIETHYLNITROSAMINE MOUSE
Study: GSE199899
